# MTOR CPC012 HA1E 6H:BRD-K89626439-001-01-0:10

Organism: Homo sapiens
Source: KEA3, L1000FWD kinase drug targets library
Content: genes that change under drugs that target the kinase (L1000)

Genes (440):
IL1RAP, CRYBG1, GADD45B, CX3CR1, SMTN, DDIT3, SERPINF1, ID3, IFRD2, STAR, PIK3C2B, DMD, TACSTD2, DENND1B, CCDC86, CEBPB, IFIT1, TMEM100, RHOF, HPGDS, HSPB8, KLK6, HSP90B1, DDX21, ABCG2,
SPRR3, PFKP, TCTN1, CRIP2, KCNK3, ISOC1, TMEM176B, SPINT2, AMIGO2, FTH1, PPDPF, PDLIM1, SKIC8, CES3, COL5A1, ZNF586, DHRS2, SCD, DYNLRB1, CPM, FRZB, CNN1, SERPINE2, MITF, SEMA4C,
IFI44L, TRIB3, PDPK1, CTPS1, TNFAIP6, FRMD4B, HSD17B11, CRLF1, RPS6KA2, SULF1, DDIT4, EBP, SLC25A32, DHCR7, SPEN, APLP2, CEMIP, ERBB2, HSPH1, BCHE, PLPP3, CCNB1IP1, CLTB, SUB1, EPS8,
ALDH2, GPNMB, CD52, CIT, SON, BTG3, FERMT2, ADGRG2, TPM4, CKB, LPAR1, SNX10, EGFL6, HOXC6, SLC1A4, P2RX5, IFITM2, CD36, SPON1, CMAHP, AUTS2, KRT7, ZDHHC11, PALLD, ASNS,
PNRC1, MMP10, RSAD2, IFI44, AHNAK2, ITM2A, MX1, PSAT1, NR2F2, ORM1, CALM1, RUNX3, DUSP3, GPX4, SORL1, RCN3, OSBPL10, CA1, PRR7, FN1, INSIG1, SH3YL1, MID1IP1, CSDE1, IFI27,
DPYSL2, CHMP2A, DAB2, SFRP1, EDNRA, CXCL12, CXADR, SRI, KRT16, FOS, SLC25A6, ANXA3, PSAP, CSF3R, LPP, FKBP11, RPS21, ALCAM, GATA6, ANK3, ENAH, PRNP, MFAP5, CHST11, ASCC3,
INHBA, IGFBP6, LMO4, PLAAT3, SRP72, ID1, SDC4, TP53I11, H2BC8, OAS1, SPG7, FZD7, TGIF1, THBS2, GCLC, PGD, PKD1P1, TUBA4A, TSPYL5, NR4A2, AIM2, STK17A, NGRN, NFE2L1, TGM2,
TSC22D1, ABHD2, BAALC, ARHGEF2, CSRP1, TRIM2, PARP12, FABP5, HSPA4L, BSG, MMP7, IGHD, KLF4, MYO1D, NPIPA1, JAG1, SST, CPE, FGFR4, CNOT4, HIGD1A, DPYSL3, TFRC, SLC3A1, H2AZ2,
SNAP25, RAB40B, APOC3, C5AR1, SERPINB3, MAGEA3, DAXX, IFT122, PCOLCE2, SLPI, MAPT, FCGRT, PIAS1, PMP22, MAGEA6, PIH1D1, RHOB, THBS1, MPO, LAMC2, RPL39L, MXRA5, NT5DC2, PDE9A, GLIPR1,
CLDN3, ETV5, PDIA4, NOP53, CXCL1, HERPUD1, FBLN5, SORD, ADD3, XAF1, ACSM3, DKK3, RSL1D1, CDKN1B, IFIT3, CCNG2, PHLDA1, KRT6A, COG7, AQP3, CXCL8, PLN, TMEM45A, PTGER4, RAI2,
ROBO1, SULT1C2, DIO2, BGN, HMGA1, IFI6, P4HB, HDLBP, RAPGEF5, MATN2, CAV1, NRP1, TBL1XR1, PTPRO, NETO2, CCK, MEIS2, AARS1, HEXIM1, TP53, PLS1, DCK, H1-10, SPRY1, KCTD12,
CDC42SE1, GAS1, DLK1, CALB1, PAN2, COL4A5, ARID1A, LEPR, CD99, CD24, EXOSC9, GUCY1A1, GOT1, TFF3, FABP4, WNT5A, MX2, TGFBR3, STC2, MARCKSL1, PPP1R1A, PURA, TIMP3, FLG, PENK,
HDAC5, PPP1R12B, CHRDL1, COCH, FBN2, EFHD1, SLC38A1, DLST, POSTN, SORBS1, BNIP3, WARS1, ELK3, THY1, PDE8B, DLC1, TNFSF10, KRT13, IFITM3, NPEPL1, ST7, CRIP1, PHGDH, TRIM29, RGS1,
AP1S1, AKAP17A, LCK, EREG, DNMBP, MAF, LGR4, PLCB4, ZBTB18, COL4A6, TM9SF3, ID2, POLG2, LEFTY1, NNMT, PFKFB3, TLE4, CHIT1, CAP2, MTSS1, RPS6KA1, ATP6V1D, SLC7A11, SV2B, ALDH3A2,
SPARC, ALG8, PCSK1N, CCT2, EED, CTSK, ATP2B4, ZSCAN18, SCD5, OPHN1, CEP57, KLF2, NR3C1, BST2, MYH11, IFI16, HYOU1, VCAN, RCBTB2, PDLIM4, LYPD1, PTX3, PPAT, CHN2, CCND2,
ERBB4, SSPN, PCP4, TCF3, TMEM164, TMEM255A, ESR1, TSC22D3, CCNE2, HSPA1A, KRT14, VDAC1, UGT2B17, HERC5, SNTB2, REEP1, COL13A1, FOXG1, CA12, TLR4, RPL31, SLC1A1, CHL1, S100A10, TIMELESS,
STK3, IDH3A, PCK2, SRGN, PDLIM3, CSGALNACT1, CHAC1, RAB13, ACTG2, ATF5, TRIM33, GNAI1, GPC3, TMC5, SLC6A14, APOD, LITAF, RPS4Y1, DUSP22, ALDH1A2, HNMT, VEGFC, LRRC17, HLA-DRA, LPAR6,
RALGDS, UCHL1, BACE2, SLC38A2, NEFH, G3BP1, PDCD4, GRN, DDX10, HMOX1, CLU, H1-0, GBP1, HMGB3, KRT17
